# 18β-Glycyrrhetinic acid_BT-474

Organism: Homo sapiens
Source: Harmonizome dataset Tahoe Therapeutics Tahoe 100M Perturbation Atlas
Set type: drug perturbation
Association: gene-drug perturbation associations by differential expression of gene following drug perturbation
Measurement: gene expression by RNA-seq

18β-Glycyrrhetinic acid perturbation in BT-474 cell line (Tahoe Therapeutics)

Increased expression (100):
- RPL23 (ribosomal protein L23)
- LUC7L3 (LUC7 like 3 pre-mRNA splicing factor)
- CATSPERB (catsper channel auxiliary subunit beta)
- RAB7A (RAB7A, member RAS oncogene family)
- NEDD4L (NEDD4 like E3 ubiquitin protein ligase)
- INTS6 (integrator complex subunit 6)
- HSP90AA1 (heat shock protein 90 alpha family class A member 1)
- PPP6R3 (protein phosphatase 6 regulatory subunit 3)
- ARIH1 (ariadne RBR E3 ubiquitin protein ligase 1)
- CDK12 (cyclin dependent kinase 12)
- CLTC (clathrin heavy chain)
- LPP (LIM domain containing preferred translocation partner in lipoma)
- DTNA (dystrobrevin alpha)
- RPL19 (ribosomal protein L19)
- TRIO (trio Rho guanine nucleotide exchange factor)
- RIMS2 (regulating synaptic membrane exocytosis 2)
- TBC1D8 (TBC1 domain family member 8)
- ZSWIM6 (zinc finger SWIM-type containing 6)
- FNDC3A (fibronectin type III domain containing 3A)
- RPS3 (ribosomal protein S3)
- ANKRD11 (ankyrin repeat domain 11)
- HNRNPC (heterogeneous nuclear ribonucleoprotein C)
- NIPBL (NIPBL cohesin loading factor)
- RCOR1 (REST corepressor 1)
- PRRC2C (proline rich coiled-coil 2C)
- TRPS1 (transcriptional repressor GATA binding 1)
- CEP250 (centrosomal protein 250)
- SYNRG (synergin gamma)
- IFI6 (interferon alpha inducible protein 6)
- DDX5 (DEAD-box helicase 5)
- PATJ (PATJ crumbs cell polarity complex component)
- EHMT1 (euchromatic histone lysine methyltransferase 1)
- THSD4 (thrombospondin type 1 domain containing 4)
- BAZ1A (bromodomain adjacent to zinc finger domain 1A)
- UBR5 (ubiquitin protein ligase E3 component n-recognin 5)
- ATF6 (activating transcription factor 6)
- PTPRK (protein tyrosine phosphatase receptor type K)
- PDLIM5 (PDZ and LIM domain 5)
- STAT1 (signal transducer and activator of transcription 1)
- UQCC1 (ubiquinol-cytochrome c reductase complex assembly factor 1)
- ANKRD17 (ankyrin repeat domain 17)
- VCP (valosin containing protein)
- ITCH (itchy E3 ubiquitin protein ligase)
- PSMD3 (proteasome 26S subunit, non-ATPase 3)
- ADIPOR2 (adiponectin receptor 2)
- STXBP4 (syntaxin binding protein 4)
- SYNE2 (spectrin repeat containing nuclear envelope protein 2)
- RPS6KB1 (ribosomal protein S6 kinase B1)
- SMCHD1 (structural maintenance of chromosomes flexible hinge domain containing 1)
- KRT8 (keratin 8)
- HNRNPH1 (heterogeneous nuclear ribonucleoprotein H1)
- MIPOL1 (mirror-image polydactyly 1)
- MAPK8 (mitogen-activated protein kinase 8)
- VMP1 (vacuole membrane protein 1)
- LMNA (lamin A/C)
- GPATCH2L (G-patch domain containing 2 like)
- SMYD3 (SET and MYND domain containing 3)
- CBFA2T2 (CBFA2/RUNX1 partner transcriptional co-repressor 2)
- RPS17 (ribosomal protein S17)
- RABGEF1 (RAB guanine nucleotide exchange factor 1)
- DENND1A (DENN domain containing 1A)
- ARID4B (AT-rich interaction domain 4B)
- CDK13 (cyclin dependent kinase 13)
- SCFD1 (sec1 family domain containing 1)
- SAMD4A (sterile alpha motif domain containing 4A)
- HOMER1 (homer scaffold protein 1)
- SP100 (SP100 nuclear body protein)
- PARD3 (par-3 family cell polarity regulator)
- KRT86 (keratin 86)
- SFPQ (splicing factor proline and glutamine rich)
- ZBTB20 (zinc finger and BTB domain containing 20)
- RBM47 (RNA binding motif protein 47)
- LIMCH1 (LIM and calponin homology domains 1)
- VCL (vinculin)
- RPL12 (ribosomal protein L12)
- EIF5B (eukaryotic translation initiation factor 5B)
- TMSB10 (thymosin beta 10)
- SPTAN1 (spectrin alpha, non-erythrocytic 1)
- TPT1 (tumor protein, translationally-controlled 1)
- PRRC2B (proline rich coiled-coil 2B)
- MAP7 (microtubule associated protein 7)
- INPP4B (inositol polyphosphate-4-phosphatase type II B)
- ENO1 (enolase 1)
- EXOC4 (exocyst complex component 4)
- PLSCR2 (phospholipid scramblase 2)
- RC3H1 (ring finger and CCCH-type domains 1)
- UBAP2 (ubiquitin associated protein 2)
- RTN3 (reticulon 3)
- IGFBP5 (insulin like growth factor binding protein 5)
- VAPB (VAMP associated protein B and C)
- COBL (cordon-bleu WH2 repeat protein)
- AEBP2 (AE binding protein 2)
- JMJD1C (jumonji domain containing 1C)
- NAALADL2 (N-acetylated alpha-linked acidic dipeptidase like 2)
- SEMA4A (semaphorin 4A)
- HNRNPA2B1 (heterogeneous nuclear ribonucleoprotein A2/B1)
- PARP14 (poly(ADP-ribose) polymerase family member 14)
- MIB1 (MIB E3 ubiquitin protein ligase 1)
- AFDN (afadin, adherens junction formation factor)
- PLEKHG4B (pleckstrin homology and RhoGEF domain containing G4B)

Decreased expression (100):
FTH1, PABPC1, RNF19A, HMGCS1, MDM2, TMEM165, HIF1A, SERPINA3, NAMPT, GPRC5A, SLC38A1, HSP90B1, KDM7A, TMEM123, BIRC3, ERO1A, TMC5, PTMA, OSMR, KIAA1217, GAPDH, FDPS, ICAM1, RARRES1, RPS6KA3,
P4HB, HSPA5, MT2A, MUC6, PPP2R2A, UGCG, ELL2, SDC4, P4HA1, B4GALT5, S100A8, CDH15, VAV3, INSR, WDR45B, PDIA3, RHPN2, ANXA2, MARCKS, ELF3, USP53, S100A9, RIOK3, EIF2AK3, PHLDB2,
CD55, CXCL8, NUP58, RNF24, FAM13A, USP3, TNFAIP2, WSB1, ANXA5, NFKBIZ, CLU, FADS2, TPCN1, CCNL1, RIPK2, SYAP1, TPM4, NUCKS1, SLFN5, RTN4, LYN, EXT1, CTNND1, PDIA6, ABHD17C,
RBPJ, ATP1B1, TNNC1, TFG, KDM5B, RAB27B, UBE2Z, MLLT6, KDM3A, RPS6, PTPN12, S100A14, NDUFV2, CCNI, ABCC3, BHLHE40, EGR1, MSMO1, PNPLA8, GRB7, WARS1, PDK3, TMOD3, GBP2, SEMA3C
